Organism: Homo sapiens
Source: Enrichr library L1000 Kinase and GPCR Perturbations
Set type: genes differentially expressed after knockdown, knockout, mutation or overexpression of the named gene
Resource: https://clue.io/

Up-regulated or higher (300):
ABCD1, ACAN, ACOX3, ADARB2, ADRA1B, AFF2, AFF3, AGL, ALOXE3, ALPI, AMELX, ANKS1B, ARPC5L, ASIC1, ASMTL-AS1, BBS9, BMP10, BMP8B, BTG3, C1QL1, C22orf31, CACNA1G, CACNA1I, CACTIN, CALM3,
CDK7, CEACAM3, CELA2A, CEP131, CEP41, CETN1, CFAP74, CFHR5, CHEK2, CHRNA5, CIAO1, CLDN9, CNOT1, COLEC10, COQ8B, CORO1C, COX7C, CPSF6, CPVL, CRELD2, CROCC, CRYBB3, CYP11B2, DCAF15, DENND2D,
DHRS7, DIMT1, DLEU1, DLG2, DLGAP2, DNM2, DOK3, DOP1B, DSCAM, EEF1A1, EEF1G, EFR3B, EHMT1, ENOX2, EPHA1, EPS15L1, ERG, ESS2, FAM204A, FAM89B, FARS2, FARSA, FGF12, FGF16, FGF22,
FOXRED2, FSCN2, FTCD, FXYD7, FZD9, G3BP1, GDE1, GDF11, GFER, GJA9, GLP2R, GLRA2, GLTP, GML, GNB1L, GPATCH2L, GRIN2C, GSTT4, GTF3C2, H4C6, HDLBP, HES2, HLA-DOB, HOXB5, HPSE2,
HS3ST3B1, HS6ST1, HTN1, HTR1A, HTR7, HUS1, IBA57, IFNA21, IKZF5, IL9R, ING2, INSL6, IRGC, IRS4, ITGB3BP, ITM2B, ITPKA, JAK3, KCNC3, KCNK10, KIF25-AS1, KIF5A, KLHL28, KLK13, KRT19P2,
KRT33B, KRT38, KRT9, LARS2, LDHA, LETM1, LIMA1, LMX1B, LOC100287483, LPO, LRPAP1, LSM3, MAB21L1, MAL, MAPK8IP1, MAPK8IP3, MAS1, MC2R, MED12, MED9, MFN1, MLL4, MMACHC, MOS, MRPL13,
MTHFD2L, MTHFR, MTMR10, MTO1, MTSS2, MUC4, MUC8, MUSK, MYCL, MYH13, MZF1, NECTIN1, NELFA, NGDN, NGRN, NKX3-1, NOL10, NPC1, NR2E1, NUFIP1, NXPH4, OBSCN, OPCML, OPRL1, OR10C1,
OR2H1, OR7A5, OSBPL7, PADI1, PAPPA, PARG, PART1, PCDHGA1, PDCD2, PDCD4, PDE7B, PDX1, PEAK1, PELO, PEX16, PHACTR1, PHAF1, PKIG, PKP3, PMS2P3, POFUT2, POLR3E, POMT2, POU3F3, PPIA,
PPIL6, PRKAG2, PRKG2, PRRC2C, PRRG3, PRSS22, PRX, PSMF1, PURG, QTGAL, RAB1B, RAB40C, RAB5IF, RABEP2, RABEPK, RABL6, RALA, RETREG3, RGS12, RING1, RNF126, RORB, RPAIN, RPL18, RPL19,
RPL24, RPL32, RPL39, RPL41, RPL9, RPS10, RPS12, RPS20, RPS23, RPS27, RPS4X, RPSA, RREB1, RUNX1, RXFP3, SDK2, SEC23IP, SEMA6B, SEPTIN2, SERPINA3, SIM2, SLC13A2, SLC26A1, SLC26A2, SLC30A1,
SLC41A3, SLC6A9, SLC9A2, SMG6, SMR3B, SOCS1, SPAG11A, STX1A, STXBP5L, TACR1, TAF7L, TAF9B, TCP11, TEC, THUMPD1, TMEM161A, TMEM33, TNFRSF4, TNK2, TNR, TPT1, TRAPPC3, TRIM3, TRO, TRPC7,
TRPV5, TSEN2, TUBA8, TUBB6, TUBBP5, UBE2N, UGDH, UNC45A, URB1, USP39, UTP3, WDR1, WIZ, XAB2, XPOT, YLPM1, ZBTB5, ZCCHC4, ZCWPW1, ZKSCAN5, ZNF205-AS1, ZNF350, ZNF408, ZNF550, ZWILCH

Down-regulated or lower (300):
GPR85, HNRNPDL, TRIB2, CDY1, EFCC1, CD36, GP6, GK, IFI35, KIF24, ZNF623, ZMYM4, ALG5, AGPS, DNAJB12, PFKFB1, PLEKHA8P1, ZMYM1, ZNF253, POGLUT2, ZNF248, RYK, TRPM2, GPR3, CSRP1,
E2F1, UBE2D3, FAM163A, ZNF304, SUV39H1, MAPKAPK2, LINC00574, KLK14, LCP1, H2BC12L, EGFL7, IL12B, TP53BP2, TOGARAM1, SLC6A5, GOSR2, SLC14A2, ETV7, GTF2B, FXN, IFIT1, UFSP2, CTDNEP1, LOC51145, MIA2,
LILRA6, SEPTIN8, OTUD4, KCTD17, MAP3K6, PPP2R2D, HNRNPH3, FAM224A, RNF138, KPTN, SALL1, FAIM2, ZNF415, SLC8A1, ZNF250, HSD17B14, ALG12, CFL1, KIAA1661, POPDC2, FKBPL, LBR, CELF3, VPS35L, KAT8,
POGK, RAD54B, IAPP, ARMCX4, ALDH3A2, CCDC7, FKBP15, OVOL2, DUSP3, C8orf44, SEMA3B, RGS13, CPM, CIRSR, MITF, SMTN, MYOF, H6PD, PRKD1, DRC8, APPBP2, STX17, NSL1, H2BC9, BCL2,
EGF, MCM6, SIRPB1, RGL2, MORF4L1, CDK9, WNT2, MTSS1, ADAM22, WSB1, CDH7, ASPHD1, THEM6, PDGFB, PPM1G, MAP7D1, THOC6, NUP85, ANXA2P3, SPO11, BLVRB, ENO2, SNAP25, TTC33, PRRG2,
ARHGEF17, STAG2, MROH9, RHOBTB1, PEF1, DCAF10, FSTL3, KREMEN2, MBD4, PSMD5, C3orf18, TRIM17, ANO2, ARCN1, HEXA-AS1, HSPB1, VCPIP1, TLK2, CIDEA, CYP27A1, FANCL, HIRIP3, CDK11A, ECHDC3, IFRD2,
H2BC12, LTA4H, FERRY3, PARVA, MISP, LHFPL6, LOC100272228, CTNNBIP1, ZNF257, MAP3K10, GNB1, CSDE1, FBLN2, RAB17, WDTC1, SEC31B, TMEM8B, SLC6A2, PSMA1, TMEM176A, PHTF1, DESI2, PPP6R2, SMPDL3B, THBS3,
REG1B, NUDCD3, NSUN7, GMPPB, ARHGEF2, ZNF133, FN1, NDUFA3, FRY, GATA3, WBP4, CAVIN3, POLH, UBP1, LRRC3, B9D2, SCNN1A, GPR162, NUMB, DYNC2LI1, ITSN1, STX11, MEF2D, SPCS3, KLHL22,
ANK2, VSIG10, PTAFR, TP53, MIP, GPR176, BEST2, SEMA4A, GTF2E2, RNFT1, CSDC2, MED8, FUT9, APOE, GMEB2, TSC22D3, SMARCD3, SSR4, BICRAL, FUBP1, SALL2, AGTR2, EPM2A, EDN1, RPL3L,
NTRK3, CATSPERB, MGC13053, TALDO1, EPS15, ISOC1, TEP1, C2CD5, GUCY2C, PYGO1, FAM13C, ZNF451, CD22, POLA1, GHR, MAP3K5, ZNF780B, DNTTIP2, GLRB, PPY2P, IRAK1, RBPJL, SLC25A22, DDR2, SCN7A,
PPP1R8, PITX3, PPP2CB, MCF2L2, RNF123, C11orf58, VOPP1, ZNF264, MEGF9, ZNF214, CACNA1A, RBM41, AGER, NEMF, SIK2, PIK3C2G, BAG1, PAFAH2, TNKS, CTRL, PBRM1, HRH4, GNPDA1, TGM2, RBBP4,
TES, FAM149B1, CHMP4A, MR1, COL4A4, PIH1D1, GABBR1, TMEM254, SEPTIN11, PDZK1, MADD, TARDBP, SRSF10, VPS72, CTAGE1, EPB41L4A, PCNA, POR, PARP8, TSR2, CALM1, RFNG, ANKRD1, PSMD7, SLAMF7

Gene list: GPR174 knockdown 96h HT29
